# CRCGN016_MCF10A.TP53.M_24H:C15

Organism: Homo sapiens
Source: Harmonizome dataset Carcinogenome Chemical Perturbation Carcinogenicity Signatures
Set type: small molecule perturbation
Association: gene-small molecule perturbation associations by differential expression of gene following small molecule perturbation
Measurement: gene expression by L1000 assay

dieldrin 11.39 um perturbation at 24 h in MCF10A.TP53.M (Carcinogenome)

Increased expression (24):
- STK10 (serine/threonine kinase 10)
- PRKCQ (protein kinase C theta)
- CCNA1 (cyclin A1)
- CDCA4 (cell division cycle associated 4)
- YTHDF1 (YTH N6-methyladenosine RNA binding protein F1)
- RRP12 (ribosomal RNA processing 12 homolog)
- IGHMBP2 (immunoglobulin mu DNA binding protein 2)
- CGRRF1 (cell growth regulator with ring finger domain 1)
- TMEM121 (transmembrane protein 121)
- BMP4 (bone morphogenetic protein 4)
- BTK (Bruton tyrosine kinase)
- SLC5A6 (solute carrier family 5 member 6)
- PPM1F (protein phosphatase, Mg2+/Mn2+ dependent 1F)
- CACNG1 (calcium voltage-gated channel auxiliary subunit gamma 1)
- AMPD2 (adenosine monophosphate deaminase 2)
- CD300A (CD300a molecule)
- CD244 (CD244 molecule)
- HRC (histidine rich calcium binding protein)
- KISS1 (KiSS-1 metastasis suppressor)
- SSX5 (SSX family member 5)
- NAA11 (N-alpha-acetyltransferase 11, NatA catalytic subunit)
- KRT85 (keratin 85)
- HYI (hydroxypyruvate isomerase (putative))
- CACNA1S (calcium voltage-gated channel subunit alpha1 S)

Decreased expression (18):
ADH5, DNM1L, TUBB6, PCCB, ANXA2, CD9, G3BP1, DECR1, RPS5, CREB1, NUDT9, YARS2, MKLN1, TAF12, UNC119B, DHRS7, KRT14, IQGAP1
